Organism: Homo sapiens
Source: Enrichr library LINCS L1000 Chem Pert
Set type: genes differentially expressed after treatment with a drug or compound
Resource: https://clue.io/

Up-regulated or higher (105):
CORO1A, PLS1, GPR12, BLTP1, GAR1, ADCY9, ANKRD34C, SGSH, FLT1, CBLL1, IFT81, ATP6V1C1, CD40, RAD50, ATP9A, ALPG, CBFA2T2, HDGFL3, ABL1, CLTA, COCH, C5, BATF, ITGB4, TAF1A,
AOX1, ARMH3, GRID2, PNP, DCPH1, EAF2, COMT, KDM6A, STX1A, NOTCH1, CNOT6, C6orf47, MAGEB2, DPT, ARID4B, LDLRAP1, CD3E, BCAT2, DLEC1, CNTFR, CBX8, GRIK1, CDC20, ASRGL1, PACSIN3,
DLGAP4, CPNE6, EIF1AX, TATDN2, AKR1C2, ATP11B, CCDC144A, CIZ1, MRM2, APLNR, CLCN7, EPRS1, CCDC7, HNRNPH2, HNRNPL, GMNN, SNCA, YME1L1, ACSBG1, TRIM2, ADGRE5, BAX, FZD1, DSG2, NAXD,
CYP2E1, SLC27A3, EP400, CA12, ACTG1, DDX27, CDHR1, GHR, IL22RA1, CDK2, ENTREP3, CYP2J2, CDC45, CLPX, CASP10, ADH5, CAPN6, BUB1, TMEM267, DNAJC9, PPP2R5D, DLGAP1, ARHGAP28, FGA, BTF3P11,
MSH6, C2CD5, SPP1, TRIM13, CACYBP

Down-regulated or lower (17):
AAGAB, ABCA5, CCNC, CTTN, DAXX, DDX28, EIF4G1, FTSJ1, ISL1, NOP14-AS1, PPID, PSMG1, PTPRC, RAB11B, SINHCAF, SMYD3, WASF3

Set: CPC016 MCF7 24H-cyclopiazonic acid-10.0
